# LJP006 MDAMB231 3H-geldanamycin-1.11

Organism: Homo sapiens
Source: Enrichr library LINCS L1000 Chem Pert
Set type: genes differentially expressed after treatment with a drug or compound
Resource: https://clue.io/

Up-regulated or higher (57):
AARS1, ASNS, BAG3, BHLHE40, CACYBP, CASP7, CD55, CDK2AP2, CEP57, CRELD2, CSF2RB, DDIT4, DNAJA1, DNAJB1, DNAJB9, EFEMP1, FKBP11, FOSL2, GUSBP11, HERPUD1, HPGD, HSP90AB1, HSP90B1, HSPA13, HSPA1A,
HSPA5, HSPA6, HSPA8, HSPB1, HSPE1, HSPH1, IGHD, IGHM, IGKC, IGKV1-5, IGKV3-20, IGKV4-1, IGL, IGLJ3, IGLL3P, IGLV2-23, IGLV3-19, JCHAIN, LYZ, MANF, MZB1, PDIA6, POU2AF1, PSMF1, RPL10,
SDF2L1, SERP1, THAP11, TIMP3, TSPAN13, UGDH, XBP1

Down-regulated or lower (53):
- ACTG2 (actin gamma 2, smooth muscle)
- AKAP12 (A-kinase anchoring protein 12)
- ANXA2 (annexin A2)
- CAST (calpastatin)
- CAV2 (caveolin 2)
- CFD (complement factor D)
- CHGB (chromogranin B)
- CLEC11A (C-type lectin domain containing 11A)
- CPS1 (carbamoyl-phosphate synthase 1)
- CST1 (cystatin SN)
- DDX3Y (DEAD-box helicase 3 Y-linked)
- DPYSL3 (dihydropyrimidinase like 3)
- E2F2 (E2F transcription factor 2)
- EGR3 (early growth response 3)
- FABP5 (fatty acid binding protein 5)
- FAR2 (fatty acyl-CoA reductase 2)
- FHL1 (four and a half LIM domains 1)
- FOSL1 (FOS like 1, AP-1 transcription factor subunit)
- FST (follistatin)
- FSTL1 (follistatin like 1)
- GATM (glycine amidinotransferase)
- HES1 (hes family bHLH transcription factor 1)
- IER3 (immediate early response 3)
- IGF2BP3 (insulin like growth factor 2 mRNA binding protein 3)
- KRT15 (keratin 15)
- KRT23 (keratin 23)
- LMO2 (LIM domain only 2)
- NAV3 (neuron navigator 3)
- NEFL (neurofilament light chain)
- NID2 (nidogen 2)
- NPTX2 (neuronal pentraxin 2)
- NR2F2 (nuclear receptor subfamily 2 group F member 2)
- NRN1 (neuritin 1)
- OLFM4 (olfactomedin 4)
- PHLDA2 (pleckstrin homology like domain family A member 2)
- PHYH (phytanoyl-CoA 2-hydroxylase)
- PLAT (plasminogen activator, tissue type)
- PTGDS (prostaglandin D2 synthase)
- QPCT (glutaminyl-peptide cyclotransferase)
- RFTN1 (raftlin, lipid raft linker 1)
- RHOBTB3 (Rho related BTB domain containing 3)
- RPS4Y1 (ribosomal protein S4 Y-linked 1)
- RTN2 (reticulon 2)
- S100A11 (S100 calcium binding protein A11)
- SCGB2A2 (secretoglobin family 2A member 2)
- SLC1A1 (solute carrier family 1 member 1)
- SPARC (secreted protein acidic and cysteine rich)
- SUV39H1 (SUV39H1 histone lysine methyltransferase)
- TCN1 (transcobalamin 1)
- TIPARP (TCDD inducible poly(ADP-ribose) polymerase)
- TMSB15A (thymosin beta 15A)
- UCHL1 (ubiquitin C-terminal hydrolase L1)
- WASHC4 (WASH complex subunit 4)
